Organism: Homo sapiens
Source: Enrichr library HDSigDB Human 2021
Set type: gene signatures collected for Huntington's disease research
Resource: https://www.hdinhd.org/

Genes (41):
- ADNP (activity dependent neuroprotector homeobox)
- ADRM1 (ADRM1 26S proteasome ubiquitin receptor)
- AFF4 (ALF transcription elongation factor 4)
- AKAP12 (A-kinase anchoring protein 12)
- ARL6IP4 (ARF like GTPase 6 interacting protein 4)
- ATG9A (autophagy related 9A)
- ATP2B4 (ATPase plasma membrane Ca2+ transporting 4)
- ATRX (ATRX chromatin remodeler)
- BOD1 (biorientation of chromosomes in cell division 1)
- BOD1L1 (biorientation of chromosomes in cell division 1 like 1)
- BOD1L2 (biorientation of chromosomes in cell division 1 like 2)
- BPTF (bromodomain PHD finger transcription factor)
- CSTF3 (cleavage stimulation factor subunit 3)
- G6PD (glucose-6-phosphate dehydrogenase)
- GNG2 (G protein subunit gamma 2)
- HSPA4 (heat shock protein family A (Hsp70) member 4)
- KMT2A (lysine methyltransferase 2A)
- LUC7L (LUC7 like)
- LUC7L2 (LUC7 like 2, pre-mRNA splicing factor)
- MARCKS (myristoylated alanine rich protein kinase C substrate)
- MECP2 (methyl-CpG binding protein 2)
- NCAM1 (neural cell adhesion molecule 1)
- NEMF (nuclear export mediator factor)
- PDCD11 (programmed cell death 11)
- PHF6 (PHD finger protein 6)
- POLD3 (DNA polymerase delta 3, accessory subunit)
- PRDX2 (peroxiredoxin 2)
- PRP4K (pre-mRNA processing factor kinase PRP4K)
- RBM28 (RNA binding motif protein 28)
- RBMX2 (RNA binding motif protein X-linked 2)
- REPS2 (RALBP1 associated Eps domain containing 2)
- RNF113A (ring finger protein 113A)
- RRP15 (ribosomal RNA processing 15 homolog)
- SART1 (spliceosome associated factor 1, recruiter of U4/U6.U5 tri-snRNP)
- SOD1 (superoxide dismutase 1)
- STX7 (syntaxin 7)
- TARDBP (TAR DNA binding protein)
- THRAP3 (thyroid hormone receptor associated protein 3)
- TLN1 (talin 1)
- TRIP12 (thyroid hormone receptor interactor 12)
- ZNF638 (zinc finger protein 638)

Set: Insoluble Proteins Enriched In Brain Of 8 Wk R6/2 Mice Vs WT PMID29166617
Study: PMID:29166617
